# AA-35-VH74_0.01uM

Organism: Homo sapiens
Source: Harmonizome dataset NIBR DRUG-seq U2OS MoA Box Gene Expression Profiles
Set type: drug perturbation
Association: gene-drug perturbation associations by differential expression of gene following drug perturbation
Measurement: gene expression by RNA-seq

Dose=0.01uM, Piribedil, Dopamine D2 Agonists;alpha2-Adrenoceptor Antagonists;Dopamine D3 Agonists targeting DRD2, DRD3 (Novartis, 4850)

Increased expression (7):
- RPS29 (ribosomal protein S29)
- RPS21 (ribosomal protein S21)
- RPL35A (ribosomal protein L35a)
- RPL39 (ribosomal protein L39)
- RPL38 (ribosomal protein L38)
- RPS23 (ribosomal protein S23)
- ATP5F1E (ATP synthase F1 subunit epsilon)

Decreased expression (27):
RPL11 NFKBIA RXYLT1 RPS14 LRRC37B TARDBP CDC20 RBPJ PPDPF MYL6 HRNR CMTM3 UBAP2 SAV1 SPG21 KRT81 SF3B6 GFM2 RBFA DCAF7 ZSCAN29 RBFOX2 CHST12 SLC6A9 ZNF740
RNF11 MEPCE

Link: https://pubchem.ncbi.nlm.nih.gov/compound/4850
